Gene list: MGS1086 Murine C2C12 myotube 96h diff v 48h diff GSE16992
Species: Mus musculus
Database: Enrichr library SysMyo Muscle Gene Sets
Study: GSE16992
Set type: genes differentially expressed in disease samples or models against controls
Resource: http://sys-myo.rhcloud.com/

Down-regulated or lower (109):
- Ddx39a (DEAD box helicase 39a)
- Cxxc1 (CXXC finger protein 1)
- Pom121 (nuclear pore membrane protein 121)
- Cacybp (calcyclin binding protein)
- Cherp (calcium homeostasis endoplasmic reticulum protein)
- Slc19a2 (solute carrier family 19 (thiamine transporter), member 2)
- Bpnt1 (3'(2'), 5'-bisphosphate nucleotidase 1)
- Hnrnpc (heterogeneous nuclear ribonucleoprotein C)
- Slc19a1 (solute carrier family 19 (folate transporter), member 1)
- Ptbp2 (polypyrimidine tract binding protein 2)
- Nsun2 (NOL1/NOP2/Sun domain family member 2)
- Nefl (neurofilament, light polypeptide)
- Ska1 (spindle and kinetochore associated complex subunit 1)
- Rpl12 (ribosomal protein L12)
- Arsj (arylsulfatase J)
- Nip7 (NIP7, nucleolar pre-rRNA processing protein)
- Nxt2 (nuclear transport factor 2-like export factor 2)
- Prkar2b (protein kinase, cAMP dependent regulatory, type II beta)
- Mast3 (microtubule associated serine/threonine kinase 3)
- Nop2 (NOP2 nucleolar protein)
- N4bp3 (NEDD4 binding protein 3)
- Eif4h (eukaryotic translation initiation factor 4H)
- C1qbp (complement component 1, q subcomponent binding protein)
- Nmrk2 (nicotinamide riboside kinase 2)
- Svbp (small vasohibin binding protein)
- Syne3 (spectrin repeat containing, nuclear envelope family member 3)
- 1110059E24Rik (RIKEN cDNA 1110059E24 gene)
- Cd44 (CD44 antigen)
- Mtmr4 (myotubularin related protein 4)
- Ppan (peter pan homolog)
- Id1 (inhibitor of DNA binding 1, HLH protein)
- Cmss1 (cms small ribosomal subunit 1)
- Trim59 (tripartite motif-containing 59)
- Cdk2 (cyclin dependent kinase 2)
- Upk1b (uroplakin 1B)
- Vasp (vasodilator-stimulated phosphoprotein)
- Snn (stannin)
- Igfbp3 (insulin-like growth factor binding protein 3)
- Ncapg (non-SMC condensin I complex, subunit G)
- Azin1 (antizyme inhibitor 1)
- Ddx39b (DEAD box helicase 39b)
- Srsf1 (serine and arginine-rich splicing factor 1)
- Gm5393 (predicted pseudogene 5393)
- Spdye4a (speedy/RINGO cell cycle regulator family, member E4A)
- Ppa1 (pyrophosphatase (inorganic) 1)
- Rbbp4 (retinoblastoma binding protein 4, chromatin remodeling factor)
- Dbn1 (drebrin 1)
- Tcf3 (transcription factor 3)
- Jpt1 (Jupiter microtubule associated homolog 1)
- Notch1 (notch 1)
- Ppp4c (protein phosphatase 4, catalytic subunit)
- Il17b (interleukin 17B)
- Ncbp1 (nuclear cap binding protein subunit 1)
- Ipo5 (importin 5)
- Sco1 (SCO1 cytochrome c oxidase assembly protein)
- Rrm2 (ribonucleotide reductase M2)
- Marcksl1 (MARCKS-like 1)
- 2810408I11Rik (RIKEN cDNA 2810408I11 gene)
- Pcyox1l (prenylcysteine oxidase 1 like)
- Noc2l (NOC2 like nucleolar associated transcriptional repressor)
- Fbln7 (fibulin 7)
- Fancf (Fanconi anemia, complementation group F)
- Rbbp7 (retinoblastoma binding protein 7, chromatin remodeling factor)
- Cdkn1c (cyclin dependent kinase inhibitor 1C)
- Mex3b (mex3 RNA binding family member B)
- Parm1 (prostate androgen-regulated mucin-like protein 1)
- Nopchap1 (NOP protein chaperone 1)
- Mtbp (MDM2 binding protein)
- Nptx1 (neuronal pentraxin 1)
- Impdh2-ps (inosine monophosphate dehydrogenase 2, pseudogene)
- Lmnb2 (lamin B2)
- Cct6a (chaperonin containing TCP1 subunit 6A)
- Sf3b3 (splicing factor 3b, subunit 3)
- Atad3a (ATPase family, AAA domain containing 3A)
- Stac3 (SH3 and cysteine rich domain 3)
- Tubgcp3 (tubulin, gamma complex component 3)
- Vash2 (vasohibin 2)
- Ilf2 (interleukin enhancer binding factor 2)
- Thoc3 (THO complex 3)
- Srsf7 (serine and arginine-rich splicing factor 7)
- Nhp2 (NHP2 ribonucleoprotein)
- Aqp1 (aquaporin 1)
- Iffo1 (intermediate filament family orphan 1)
- Acat1 (acetyl-Coenzyme A acetyltransferase 1)
- Sf1 (splicing factor 1)
- Nppb (natriuretic peptide type B)
- Zfp35 (zinc finger protein 35)
- Ruvbl2 (RuvB-like AAA ATPase 2)
- Zfp58 (zinc finger protein 58)
- Riox1 (ribosomal oxygenase 1)
- Alg10 (ALG10 alpha-1,2-glucosyltransferase)
- Cip2a (cell proliferation regulating inhibitor of protein phosphatase 2A)
- Wdr75 (WD repeat domain 75)
- Cct3 (chaperonin containing TCP1 subunit 3)
- Sptssa (serine palmitoyltransferase, small subunit A)
- Pold1 (polymerase (DNA directed), delta 1, catalytic subunit)
- Prmt1 (protein arginine N-methyltransferase 1)
- Srsf3 (serine and arginine-rich splicing factor 3)
- Mex3d (mex3 RNA binding family member D)
- Cct5 (chaperonin containing TCP1 subunit 5)
- Gjc1 (gap junction protein, gamma 1)
- Mphosph6 (M phase phosphoprotein 6)
- Casp8 (caspase 8)
- Rae1 (ribonucleic acid export 1)
- Atad2 (ATPase family, AAA domain containing 2)
- Tex14 (testis expressed gene 14 intercellular bridge forming factor)
- Ints7 (integrator complex subunit 7)
- Pgf (placental growth factor)
- Eif4enif1 (eukaryotic translation initiation factor 4E nuclear import factor 1)
